# Expression In Yeast Strains With TTC Expanded Tracts Orientation Vs GAA Orientation GSE11425

Organism: Mus musculus
Source: Enrichr library HDSigDB Mouse 2021
Set type: gene signatures collected for Huntington's disease research
Resource: https://www.hdinhd.org/

Genes (9):
Slc16a6, Sacm1l, Uba7, Acot8, Oplah, Plaa, Dhodh, Srr, Uba1

Study: GSE11425
